Organism: Homo sapiens
Source: Harmonizome dataset LINCS L1000 CMAP Chemical Perturbation Consensus Signatures
Set type: small molecule perturbation
Association: gene-small molecule associations by differential expression of gene following small molecule perturbation
Measurement: gene expression by L1000 assay

Increased expression (215):
FOSL1, DENND5B, SOX9, ADM2, ZNF91, TWF2, RFC2, ADGRG1, SDF2L1, ATF3, NFATC1, CHST11, RIPOR1, TTYH1, KLF2, LIPF, PTN, TAPBPL, MAFF, COLGALT2, PMP22, FKBP2, OSBPL10, ANKRD11, S100A11,
PDIA2, MAP7D1, DIO3, KCNG1, SLC25A13, ZKSCAN1, IL1RAPL1, TRIM9, JUND, KBTBD11, KLF6, TBL1X, LMAN1L, S100A6, PDE1B, CPA4, ARHGEF2, FBN2, CLCN4, RHOB, CEBPB, COL9A2, GPRC5B, HK1, IL11,
DUSP5, METRN, PRR34, PARN, DNAJC1, HS3ST2, SLC52A2, ABCG2, IGF2BP1, NR2F1, SECTM1, TSC22D1, AQP3, COL6A2, NRXN1, BARX1, VPS35, ADGRE5, TRIB3, GBA1LP, TNFRSF21, GAST, DDOST, EVA1B, KRT34,
FSTL1, YWHAH-AS1, SEPTIN9, FN1, UNC5B, COL9A1, KRT75, HPCAL1, CAPN2, HES1, GABRD, DNAJB2, LTBR, ERP29, MMP20, AFF2, H1-0, IER3, CERS6, HAAO, LRRC23, NHERF4, LYZL6, PPP1R11, TJAP1,
TGFBI, DAP3, CSNK1E, CHRNB1, FXYD6, PPP1R15A, S100A10, MANF, SHMT2, NDRG1, CD3E, MICAL2, TGFA, RAI14, COL9A3, FBXL14, KRT33A, CDH4, AGAP2, HOXC11, UPP1, SEZ6L, EIF4EBP1, ATP1A2, DOHH,
TMC6, EFCAB6, LYZ, BCL3, FZD2, PHC2, MCAM, SFMBT1, ST8SIA1, FOS, MVK, PDE4C, GPR162, ABHD14A, GAS2L1, TINAGL1, TPT1, LRP2BP, MYO1C, CNPPD1, AXL, EGR1, PHLDA1, ERCC1, AMDHD2,
NME6, CTNND2, NDUFAF3, PDE4D, KRT81, CYB561D2, RAB31, TMEM121, FABP7, FRZB, STAT3, TMED3, WHRN, ZNF154, COTL1, NFKBIE, CLIC1, TCF20, TLE5, TLE1, NT5C, PGC, DNAJC22, ARPC5L, CSF2,
INPP5K, G6PC2, ABL2, ACVR2B-AS1, OSBP2, STOML1, DMTN, CTBP2, LDLR, PLEKHB1, AKAP12, ING4, RGS5, RFPL3, FLT1, KDM6B, ARHGAP25, HSPA1L, NUDT18, CORO2B, CXCR1, TP53I11, RNF126, CDH22, TBC1D22A,
TRIOBP, NRIP2, LPP, IL1B, SYNM, HS1BP3, ESPN, MT1H, PALLD, DDX10, TNS4, CLDN4, BAG1, ANKRD1, PBXIP1

Decreased expression (254):
RBM25, GMNN, RAD54B, ASPM, PPP2R1B, TTK, PLEKHF2, TBC1D2B, EED, DEPDC1, NUP62, ANKRD46, BACE1, CSTF3, ELOC, RWDD1, RPL17, ATP6V1A, FASTKD1, PALS1, TWSG1, TMEM242, TMEM168, PEX11B, MTERF4,
SAR1B, SMNDC1, UBE2W, CLINT1, PIGN, HSP90B2P, MAPK1IP1L, XPO1, PDCD10, WDR59, TMEM70, HLTF, CKAP2, ZNF443, FBXO9, NUDT21, IFNGR1, HMGB3, SPTSSA, KLHL12, PSMC6, PSRC1, DPY19L4, GTF2E1, ANKRA2,
PNN, CBR1, FMR1, MOB4, FAM193B, DLGAP5, SLC30A5, ENY2, CPNE3, PRP4K, ARMC9, SETD1B, RCN2, EFEMP1, MRFAP1L1, APMAP, RBM4B, FASTKD3, ITGB5, GCDH, HPS5, ASF1A, CCNL2, PLCB4, MAP3K5,
SLC39A9, BUB1, MBIP, TPX2, VBP1, BIRC5, CDK1, PTS, RAF1, THAP1, CDKN3, INTS8, POMT1, RPA2, TROAP, ORC2, PSMA3, WDR91, SLC35A1, STAU2, TGS1, TERF1, TYW2, STK25, RBM12B,
EIF4E2, PSMA5, VGLL3, CCDC6, ACAD8, PASK, NFYB, UBE2V2, RECK, PAXBP1, PPA1, MAP3K4, COPS4, TIAL1, RNF8, EXD2, MFN1, COIL, RIDA, PIP4K2B, LRRC40, TBP, PSMG2, DEFB1, MTDH,
SNRPG, CNIH4, PLPPR4, PPP1R12A, KPNA2, AREL1, CNOT6, RNF138, NUP153, TMEM120B, MDN1, MON2, HMGN3, RYK, POU4F1, FUBP1, OTUD3, ZSCAN9, ZFYVE21, METTL17, NAPG, TASOR, PCCA, TIMM17A, FBXO5,
YTHDF3, SLC25A46, ARID4A, ATP5PF, SNORA21, RAB2A, TFAM, CEPT1, NUP42, CLK4, GLMN, ZKSCAN4, MYH4, ARFGEF1, AASDHPPT, ATP6V1H, KLHL3, ZCCHC14, CNIH1, NCAPD3, E2F5, DICER1, UNC119B, ARMC1, SRPRB,
ZNF211, AP5M1, LIPT1, PRPF40A, RNGTT, UBXN2B, LYPLA1, TRIM21, ESRP2, ZNF460, RCHY1, ATG4B, CNOT8, GSTM3, CAT, SKP1, CUL5, DR1, DDX52, PREP, PIAS3, NRAS, SMARCA4, PPP3CB, PCID2,
MCCC1, TIPRL, AURKA, TBK1, RACGAP1, ZSCAN31, SHOX, TAF2, LIN7B, GAPVD1, DCPH1, TMX1, GCH1, RABGAP1, ARL6IP5, STX17, ZCCHC10, TMLHE, CHTOP, PRCC, CD46, RNF139, SULF1, GEMIN2, HACD2,
ASNSD1, WDR41, TRMT13, EMC2, DDX50, ARL2BP, ZNF177, IFI44, CREBZF, RBM7, ATG16L1, METTL18, PPP4R3A, SLIRP, DARS2, ANTXR1, PIK3R1, UFL1, TMPO, AUTS2, HSD17B1, FOCAD, RSBN1, ARHGAP11A, CSE1L,
POP4, SETMAR, NBN, SLAMF1

Gene list: BRD-K19183365
